# E-7438

Organism: Homo sapiens
Source: Enrichr library LINCS L1000 Chem Pert Consensus Sigs
Set type: genes differentially expressed after treatment with a drug or compound
Resource: https://maayanlab.cloud/sigcom-lincs/#/Download

Up-regulated or higher (243):
KLHL23, EIF4G1, STAT6, SPINK1, PLAC8, CELF2, LMO3, CBX5, CAPN2, QKI, IDI1, REG1A, GSTA4, MYBL1, ISCA1, PRKCB, STAT1, S100A10, LMCD1, STK39, EML3, SERPING1, SOD3, NAMPT, SLC25A15,
PLN, CUX1, ASPN, PHACTR2, TFF3, REG3A, CRABP2, TXNDC9, FGFBP1, TMED5, PSD3, NOTCH2, PANX1, ETNK1, ADGRL2, TGFBI, SERPINB1, SLC19A2, TFPI, SAP30, C4BPA, CRY1, MICU2, SMAD7, N4BP2L2,
GPSM2, SLC2A6, TAP1, IL1R1, FIS1, ST6GAL1, KLF2, SLC75A1, KCND3, DLC1, SPRY2, MAPK6, WTAP, PRKAR1A, ADCY9, MAFB, SIAH2, LPL, MDFIC, HOPX, MOB4, PLS1, S100A4, ANXA4, CYP51A1,
ACAT2, NR3C1, CXCL6, SPP1, GLUL, PTP4A3, USP12, NUP58, MCM6, WSB2, CALCA, ASS1, KIF20A, MELK, ATF1, FBXW7, S100A11, EFHD2, CENPU, PROCR, PELI1, CHRDL1, FHL1, DPY19L4, INPP4B,
PCNA, PTPRE, LPCAT1, GUCY1A1, PANK3, SMC1A, TIAM1, DEFA5, RBPMS, ELOVL2, CYP1B1, KIF18B, SKP2, DYNC1LI1, SACS, NOTCH2NLA, IFITM3, LRP8, SDC3, INPP1, CXCL10, BAG2, ADGRE5, TMEM100, ACSL3,
TMEM14A, CKS2, HIF1A, FBLN2, DHCR24, HSPA8, TPBG, GTF3A, FKBP11, PCLAF, LPIN1, PPIC, TAC1, DBI, CXCL14, DHX15, SUB1, DES, MN1, MAGEA12, ID2, MEOX2, MAPKAPK2, FOXD1, EPB41L3,
GRIA2, PLA2G2A, SLC24A3, LGR5, TIMP1, REV1, IRF8, CASP7, AMPH, NPY1R, MAGEA6, DDAH1, BARD1, CDK8, NPTX2, PLSCR1, SORBS1, EMP3, ELK3, EMP2, SCD, CIAPIN1, GEM, CCL20, SCRG1,
REV3L, ENTPD4, MAGEA3, PRDX2, SC5D, CLEC3B, CEACAM5, LSM5, HSPB8, SLC46A3, SLC30A1, INSIG1, FRY, GSAP, MSMO1, NRIP1, RRM2, DRAM1, SYNC, IFT25, NOTCH1, KAT2B, CD163, GNAS, ZMYM2,
GBP2, HMGB1, MMD, HMGCR, THAP12, CRIP1, COL5A2, CFD, TNS3, TYMS, MAGEA1, SESN1, ANKRD10, SUV39H1, IFITM2, TRIM22, HOXC6, TP53I3, ACKR3, SLC35D1, SRSF7, FDPS, MICAL2, SCAF4, OLFM4,
ACSL1, LSS, OPN3, ARHGEF40, SYBU, HMGCS1, MGP, STK26, RNF6, CTSK, SQLE, DYNLT1, CTSZ, PTGIS, PROM1, ASCL1, FADS1, MARCO

Down-regulated or lower (244):
ABCG2, ABHD11, ACVR1B, ADAT1, ADM, AK4, AKR1B1, ALDH1A2, ALDH5A1, ALDH6A1, ALOX5AP, ANXA3, AQP3, ARHGEF28, ARNT2, ATF3, ATF5, ATP5F1B, AUTS2, BAMBI, BFAR, BHLHE41, BPI, BUD23, CA2,
CAMK2N1, CANX, CAST, CCNB1, CCNB1IP1, CD1B, CD1E, CD40, CD74, CDH1, CDH16, CEACAM8, CLDN8, CLEC2B, CLU, COG7, COL4A5, COL6A3, COLEC11, COPA, COX15, COX7A2L, CS, CSDE1, CST7,
CSTA, CTSG, CTSH, CUL4B, CXADR, DAB2, DCAF10, DCBLD2, DEFA4, DEFB1, DHRS3, DHTKD1, DIPK1A, DLD, DLK1, EIF3D, EIF3I, EIF4B, ELF3, EMX2, ENO2, EPAS1, EPCAM, EPHX2, ERP29,
ETFB, FAM107A, FCGBP, FHOD3, FKBP4, FMO1, FOLR1, FOSL1, FOXN3, FST, FTH1, FTL, FXYD2, FZD7, GDI2, GJA1, GLG1, GNA13, GNS, GOT2, GPI, GPM6A, GPRC5B, GRB7, HACD3,
HLTF, HMGA1, HMGCS2, HSD11B2, HSPD1, ID4, IGF1, IL10RB, IL2RG, INA, IRF6, ITGA6, ITGB4, KAT6B, KAT7, KDM3A, KIF5C, KRT15, KRT17, KRT5, KRT7, KRT81, KYNU, L1CAM, LETMD1,
LGALS2, LIMA1, LRRN3, LTF, MAL, MAOB, MARCKS, MEIS2, MET, MGAM, MKRN1, MLPH, MRPS18B, MRPS27, MUC16, MXI1, MYRF, NDRG1, NDUFA10, NEFH, NLRP2, NQO1, NR2F1, NRP1, NTRK2,
NVL, OGDHL, OXA1L, OXTR, PADI2, PBX1, PCCB, PCSK1N, PDE4B, PDHA1, PEBP1, PECR, PEG3, PFKP, PGAP3, PHB2, PIGB, PIP, PLEKHA5, PLPP3, PODXL, PRG2, PRNP, PRSS21, PSAP,
PTHLH, PTPN22, PTPRF, PTPRK, RAI14, RBM3, RCBTB2, RFC2, RHOF, RIPK4, RMND1, RNASET2, RPL36, RPS4Y1, RSL1D1, S100A7, SCGB1D2, SCGB2A1, SCGB2A2, SEMA3C, SERPINB2, SET, SGK1, SLC14A1, SLC1A5,
SLC22A4, SLC25A6, SLC2A1, SLC47A1, SLC6A8, SLC7A11, SMARCD2, SND1, SOX9, SPINT2, ST13, ST6GALNAC2, STAR, STARD3, SUPT4H1, TACSTD2, TARBP1, TCN1, TFAP2C, TFDP2, THBS1, TKTL1, TMED3, TMEM14B, TMEM230,
TNFSF10, TNPO3, TOMM20, TOMM34, TP53, TP63, TPM4, TRAP1, TSPAN1, UBE2G2, VEGFA, WT1, YIPF5, YTHDF1, YWHAE, ZKSCAN1, ZNF185, ZNF217, ZNF331
